Organism: Homo sapiens
Source: Enrichr library FANTOM6 lncRNA KD DEGs
Set type: genes differentially expressed after knockdown, knockout, mutation or overexpression of the named gene
Resource: https://fantom.gsc.riken.jp/6/

Down-regulated or lower (9):
- CD47 (CD47 molecule)
- HSD17B12 (hydroxysteroid 17-beta dehydrogenase 12)
- HSPA9 (heat shock protein family A (Hsp70) member 9)
- NOC3L (NOC3 like DNA replication regulator)
- SEC23A (SEC23 homolog A, COPII component)
- SMARCA4 (SWI/SNF related BAF chromatin remodeling complex subunit ATPase 4)
- SVIL (supervillin)
- TMEM51 (transmembrane protein 51)
- ZDHHC14 (zDHHC palmitoyltransferase 14)

Gene list: RP11-10K16.1-ASO_G0245213_AD_03-DEGs
